# Acetaminophen-100 mg/kg in Corn Oil-Rat-Kidney-3d

Organism: Rattus norvegicus
Source: Enrichr library DrugMatrix
Set type: genes differentially expressed in rat or human cells and tissues after a compound
Resource: https://ntp.niehs.nih.gov/drugmatrix/

Up-regulated or higher (306):
Ndst1, Bzw1, Dst, Tmem252, Slco1a1, Selenoh, Polr2g, Umod, Chmp5, Nedd8, Sod1, Eif2s2, Tsc22d3, Tmem50a, Rpl35a, Rpl32, Pts, Prdx4, Bkgd, Ppp1r1b, Cldnd1, Iah1, Son, LOC120101643, Ces1c,
Nae1, Slc2a5, Ilk, Babam2, Rps20, Acsm2, Rpl18, Zfc3h1, Psma5, Tceal9, Mccc1, LOC685548, Hopx, B4galt7, Rps17, Ppp1ca, Fcgrt, Lyz2, Rps7-ps20, Hspa5, Hacl1, Mrps24, Psmd6, Hnmt, Anxa1,
Sec22b, Bcas2, Chchd4, Bdh2, Trmt2a, Picalm, Slc7a12, Mrps33, Ctsh, Mme, Slc25a30, Rnls, Rbbp7, Rbm3, P4hb, Zfand6, St3gal6, LOC103690178, Sccpdh, Chchd3, Tfrc, Gnmt, Ssrp1, Dcn, Cltrn,
Cox7a2l, Ndufb11, Ndufb8, Tprg1l, Btf3, Urod, Pbld1, Arl6ip5, Washc3, Gk, Rps10, Eps8, Trappc6a, Mrpl27, Crb3, Mat2b, Hsd17b10, Nr1h4, Rab29, Stn1, Cope, Ivd, Atp6v1a, Fbxo9, Hspe1,
Gadd45gip1, Cops4, Mcee, Tsc22d1, Adra1b, Pef1, Atp5pb, Atp6v1c1, Emb, Atp6v1f, Klf15, Klf9, Rtl8a, Prdx1, Txndc15, Ddi2, Rin2, Psmb7, Imp4, Aqp7, Sar1b, Lmbrd1, Pfdn5, Apoe, Nit2,
Mpc1, Yrdc, Mrps23, Herpud1, Oplah, Dusp7, Rbm39, Lage3, Zfp354a, Tmem205, Gc, Cyp2e1, Psmc5, Rpl23, Akr1b1, Apoo, Hddc2, LOC690109, Psmb3, Hmgb1, Suclg1, Psat1, Cdc42, Abt1, Fmo3,
Rbis, Ppp1cc, Ostf1, Cib1, Depp1, Tbca, Psmc2, Acadvl, Use1, Uba2, Abhd17c, Wls, Cp, Uxt, Calb1, Hddc3, Glrx3, Ndfip1, Atp6v1h, Txn1, Spp2, Erlin1, Crem, Ppa1, Ephx2,
Tmem9b, Cd3d, Epcam, Pyroxd2, G3bp2, Eef1b2, Retsat, Ipmk, Scoc, Gbe1, Atp2b1, Wfdc2, Glod5, Rexo2, Atp5f1a, Hikeshi, Mrpl41, Rpl13a, Tmem223, Ankrd13c, Palm2akap2, Nudt4, Tmem256, Cisd1, Echs1,
Cnn3, Tmem183a, Ppie, Psme1, Ran, Anapc5, Gpx8, Ldhd, Ncbp1, Rnaset2, Fbl, Mgst1, Samm50, Timm13, Rhcg, Idh3g, Txndc12, Per1, Cdo1, Acat1, Psmb4, Yipf5, Rhoa, Gdi2, Pgcka1,
Med21, Stx7, Csde1, Bckdhb, Ciao2a, Fbxl5, Bbs2, Echdc2, Khk, Snrnp200, Fam107b, Psmd12, S100a4, Ggh, Stmn1, Vps25, Gnb1, Mrpl9, Ddit4l, Atp6v0e2, Rps5, Crym, Cth, C18h18orf32, Taf11,
Snx5, Sult1c2a, Snn, Hnrnpf, Gstp1, Pdzk1ip1, Mgmt, Mrpl14, Ltap1, Agxt2, Dnaja2, Selenof, Chrac1, Cdc50a, Churc1, Gamt, Nupr1, Tmbim6, Selenow, Zfx, Ndufv2, Slco1a8, Gclm, Ifrd1, Luc7l2,
Calml4, Cct2, Dcxr, Acsl4, Rdh16, Pth2r, Abcb10, Tspan12, Emcn, Rps8, Ugp2, Dnajc15, Tpd52l2, Uqcc2, Sec11a, Yipf1, Pccb, Gsta3, Upb1, Pex5, Zfp746, Cstb, Psma2, Gchfr, Resf1,
Cbr4, Rida, Hao2, Mrpl53, Srsf5, RGD1565157

Down-regulated or lower (294):
Tpt1, Pck1, Mrps12, Tmed9, Adora3, Scrn2, Gnptg, Cryz, Akr7a3, Rps15, Klk1b3, Ankrd10, Eci3, Nedd4, Lzts2, Acta2, Slc22a18, Proc, Dusp3, Ezr, Jun, Papss1, Pgam1, Itm2c, Clpx,
Spry1, Pah, Fibp, Hand1, Dio1, Psmd2, Phpt1, Lgals8, Plac8, Hrk, Zfp469, Acy1, Sars1, Mrps7, Inhbe, Prdx2, Fbxw5, C13h1orf115, Stmp1, Dusp2, Ddc, Atp5po, Vrk3, Sdhb, Ak3,
Uqcrc2, Nit1, Snw1, Cyb5a, Kgd4, Prss8, Immt, Pcbp1, Lsm10, Atp5mc2, Tpcn1, Xylb, Aldh6a1, Dgkg, Calm2, Atp5mc1, Btg2, Taldo1, Agpat1, Snrpb, Mpst, Pnrc2, Tmed10, Psma1, Pgk1,
Tmem51, Akr1a1, Chst10, Clta, Me1, Ren, Mrps14, Lamp1, Mpp1, Mif, Cisd3, Wdr18, Ndufa3, Abca2, Atp5f1c, Prph, Coa5, Spcs3, Msrb1, Oxa1l, Cd63, Bsg, Ugdh, Wbp2, Bri3,
Mrps5, Gstt3, Cd74, Zfp36l2, Copz1, Rrp7a, Src, Trappc1, Pc, Kmt2b, Hdac1, Shmt2, Kcna2, Hnrnpm, Sesn1, Crat, G6pc1, Atp13a1, Tpm4, Arid2, Rpl6, Ap2m1, Cfl1, Espn, Slc37a4,
G0s2, Pabir1, Prxl2b, Slc40a1, Fth1, Cxcl16, Psmc4, Slc6a8, Tm9sf1, Ckap5, Tagln2, Uqcrh, Pnpla2, Fbxw11, Gal, Rnf5, Nsmaf, Lrp2, Wsb2, Hsd11b2, Fn3k, Rmnd5a, Rbm8a, Pnp, Septin4,
Fkbp1a, RGD1561181, Kiaa1191, Rps6, Glb1, Hmga2, Id3, Tff3, Anpep, Tgm2, Adh1c, Slc48a1, Cxcl12, Hcfc1r1, Rab11a, Lamtor1, Dpys, Ninj1, Inmt, Smco4, Clp1, Gsta2, Dpp7, Cuta, Tns1,
Vdac2, Txnip, Ptcd3, Sdhd, Gatm, Bex3, Hadh, Sert1, Arl8b, Sparc, Bola3, Sptbn1, Mxd4, Btbd2, Ccdc47, Decr1, Odc1, Nherf1, Gatad1, Plekha1, Slc22a2, Mrpl10, Ctdsp1, Slc25a3, C1qbp,
Cox5a, Mcrip2, Rpl39, Eef2, Slc3a1, Krt7, Tln1, Grn, Ehhadh, Nlgn2, Acox1, Cbx6, Folr1, Popdc2, Unc5a, Smad5, Cbs, Nrep, Nptxr, Gclc, Slc7a7, Abhd14b, Psmd4, Banf1, Igsf11,
Smagp, Rnf10, Mesd, Pdcd6ip, Tacr1, Slpi, Mrfap1, Acyp1, Mgat3, Hmgn1, Rps11, Tst, Fam32a, Snx3, Ndufa5, Galnt11, Ltbp4, Mag, Fos, Adi1, Inpp5f, Mdh2, Mrpl16, Smpd1, Fcf1,
Crtap, Sostdc1, Zfp36l1, Fbp1, Hsbp1, Sumo3, Fxyd2, Rere, Col4a1, Nipsnap1, Vps51, Bmp4, Glmp, Mrpl52, Atp5f1d, Selenop, LOC100125365, Perp, Sgta, Slc19a1, Furin, Dhrs3, Scamp2, Ctnnal1, Tubb4b,
Sfrp2, Cxxc5, Rpl10, Tpsb2, Dpm2, Igfbp5, Tollip, Ctbp1, Gpx3, Araf, Rpl10a, Cycs, Arhgap18, Glyatl2, Tspan8, Mrpl17, Ehd1, Wdr83os, Prelid1
